Organism: Homo sapiens
Source: Harmonizome dataset DeepCoverMOA Drug Mechanisms of Action
Set type: drug perturbation
Association: gene-small molecule associations by differential expression of gene following small molecule perturbation
Measurement: protein expression by mass spectrometry

High expression (97):
- DNAH12 (dynein axonemal heavy chain 12)
- TP53 (tumor protein p53)
- PIP (prolactin induced protein)
- CDKN1A (cyclin dependent kinase inhibitor 1A)
- AZGP1 (alpha-2-glycoprotein 1, zinc-binding)
- TP53I3 (tumor protein p53 inducible protein 3)
- MDM2 (MDM2 proto-oncogene)
- SULF2 (sulfatase 2)
- SLC43A2 (solute carrier family 43 member 2)
- SEMA3B (semaphorin 3B)
- IFIT1 (interferon induced protein with tetratricopeptide repeats 1)
- PDCD4 (programmed cell death 4)
- CYBA (cytochrome b-245 alpha chain)
- SYTL1 (synaptotagmin like 1)
- POLH (DNA polymerase eta)
- AGTRAP (angiotensin II receptor associated protein)
- MYH16 (myosin heavy chain 16)
- RABAC1 (Rab acceptor 1)
- FDXR (ferredoxin reductase)
- ERBB3 (erb-b2 receptor tyrosine kinase 3)
- KPTN (kaptin, actin binding protein)
- ADGRG1 (adhesion G protein-coupled receptor G1)
- PRODH (proline dehydrogenase 1)
- SEC11C (SEC11 homolog C, signal peptidase complex subunit)
- RBL2 (RB transcriptional corepressor like 2)
- SESN1 (sestrin 1)
- ZMAT3 (zinc finger matrin-type 3)
- GLRX (glutaredoxin)
- FN1 (fibronectin 1)
- TSPAN15 (tetraspanin 15)
- MAP2 (microtubule associated protein 2)
- NCOR1 (nuclear receptor corepressor 1)
- IFIT3 (interferon induced protein with tetratricopeptide repeats 3)
- SH3BP2 (SH3 domain binding protein 2)
- POTEE (POTE ankyrin domain family member E)
- CCSER2 (coiled-coil serine rich protein 2)
- TGFBR3 (transforming growth factor beta receptor 3)
- PRMT6 (protein arginine methyltransferase 6)
- TP73 (tumor protein p73)
- FAS (Fas cell surface death receptor)
- SEMA3C (semaphorin 3C)
- TFDP2 (transcription factor Dp-2)
- CYP24A1 (cytochrome P450 family 24 subfamily A member 1)
- KDM4B (lysine demethylase 4B)
- MKNK2 (MAPK interacting serine/threonine kinase 2)
- COQ8A (coenzyme Q8A)
- PAXX (PAXX non-homologous end joining factor)
- LAMC2 (laminin subunit gamma 2)
- BRK1 (BRICK1 subunit of SCAR/WAVE actin nucleating complex)
- HAL (histidine ammonia-lyase)
- PCDH1 (protocadherin 1)
- DDB2 (damage specific DNA binding protein 2)
- CLU (clusterin)
- SERPINB5 (serpin family B member 5)
- HMGN4 (high mobility group nucleosomal binding domain 4)
- LHPP (phospholysine phosphohistidine inorganic pyrophosphate phosphatase)
- RINL (Ras and Rab interactor like)
- CCN3 (cellular communication network factor 3)
- JUN (Jun proto-oncogene, AP-1 transcription factor subunit)
- RETSAT (retinol saturase)
- CCND1 (cyclin D1)
- AGTPBP1 (ATP/GTP binding carboxypeptidase 1)
- BBS1 (Bardet-Biedl syndrome 1)
- NOTCH3 (notch receptor 3)
- WIPI1 (WD repeat domain, phosphoinositide interacting 1)
- PBXIP1 (PBX homeobox interacting protein 1)
- DHRS1 (dehydrogenase/reductase 1)
- MSRB2 (methionine sulfoxide reductase B2)
- GRN (granulin precursor)
- CEBPZOS (CEBPZ opposite strand)
- APOBEC3C (apolipoprotein B mRNA editing enzyme catalytic subunit 3C)
- TNFRSF10B (TNF receptor superfamily member 10b)
- SLC44A1 (solute carrier family 44 member 1)
- CST6 (cystatin E/M)
- LGALS3BP (galectin 3 binding protein)
- HSPG2 (heparan sulfate proteoglycan 2)
- ELF3 (E74 like ETS transcription factor 3)
- CDKN1B (cyclin dependent kinase inhibitor 1B)
- CES2 (carboxylesterase 2)
- NRBP2 (nuclear receptor binding protein 2)
- ICOSLG (inducible T cell costimulator ligand)
- MTRF1 (mitochondrial translation release factor 1)
- COQ5 (coenzyme Q5, methyltransferase)
- H6PD (hexose-6-phosphate dehydrogenase/glucose 1-dehydrogenase)
- IQCE (IQ motif containing E)
- SULT1A1 (sulfotransferase family 1A member 1)
- LRP10 (LDL receptor related protein 10)
- TTYH3 (tweety family member 3)
- JRKL (JRK like)
- RWDD3 (RWD domain containing 3)
- CDK10 (cyclin dependent kinase 10)
- RNF146 (ring finger protein 146)
- F5 (coagulation factor V)
- ALDH3B1 (aldehyde dehydrogenase 3 family member B1)
- TRIAP1 (TP53 regulated inhibitor of apoptosis 1)
- RAB37 (RAB37, member RAS oncogene family)
- ABHD3 (abhydrolase domain containing 3, phospholipase)

Low expression (100):
VAV1, EFNB2, CYP1A1, EVA1C, ARSK, TSPYL2, STC2, CDC6, NOS3, TSPAN5, HSP90AB3P, GALNT14, ULBP1, ADAM19, ADGRF1, SLC38A2, TMEM200A, ENTPD4, WNT10B, TYRO3, ZFP36L1, TRIB3, PLEKHJ1, VCF1, JUNB,
IFNAR1, F2RL1, TNS4, DCBLD1, TOR4A, UNC93B1, EGR1, MYORG, RRM2, DUSP4, CCNE2, RNF166, EREG, ODC1, PCLAF, ULBP3, FBXO5, WLS, BCAM, MLPH, TMEM102, RNF5, PPIE, MID2, ALPK3,
IER2, MCM10, PAM, E2F8, ZNF480, GCH1, CLSPN, DDN, TMEM259, IL13RA1, GLRX2, IFRD1, UBE2S, GMNN, SLC6A8, ZCCHC14, DNAJC3, MAFG, ERLEC1, SLC45A4, PKMYT1, ZNF136, PLK4, NEMP1, EXO1,
CCNA2, FOXM1, PHLDA2, FAR1, SKIL, HRH1, KIF18B, CEP152, TNFRSF12A, ETS2, SDF2, DENND5A, WDR76, LRRC49, FAM111B, SORT1, MTFR2, ZFP36L2, PPP1R15B, CDC34, RAD51, SYTL3, TMEM248, LTBP4, FEM1C

Set: Tivozanib
Link: https://pubchem.ncbi.nlm.nih.gov/compound/9911830
